Organism: Homo sapiens
Source: Enrichr library L1000 Kinase and GPCR Perturbations
Set type: genes differentially expressed after knockdown, knockout, mutation or overexpression of the named gene
Resource: https://clue.io/

Up-regulated or higher (300):
FGF22, ALMS1, RSF1, PDE12, CENPO, RNF115, UPF1, TRPC7, PSG6, TMEM177, OPRL1, PNMT, TAS2R14, H2AC15, PCYOX1, NME8, RBM26, VPS16, PDE6A, H4C13, FOXP3, NAP1L2, RFX2, EZH1, SOX17,
CLTCL1, MAGEC1, ADAMTS6, RNF32, ETV6, MRPL41, TNNI3K, PVALB, LOC92249, CAMTA2, TUBG2, MAPK11, DLEC1, GCNT4, CSN2, GPR6, DOK5, GFI1, H4C1, LOC100294145, CCZ1, PJA1, HOXB8, RPUSD2, GUCA1A,
LOC647070, SH3BGR, FYN, RUNX2, SEC14L4, TMEM151B, HNRNPC, LGALS13, ACTL7B, ACTN3, LAMA1, RIBC2, RFPL1S, MTRF1L, SYT12, IHH, MYO1F, RGS5, MUC5AC, RPA4, MTF2, MAPRE3, COL19A1, PCDH11Y, GABRG2,
UST, RPS6, IGF2-AS, DIAPH2-AS1, APBB1IP, VSX1, MGC12488, LOC100130331, HSD17B2, GUCY2D, SPATA31C2, LY6G6E, MTMR10, UBQLN4, SYN3, SMC6, H2BC3, CNOT4, RDH8, SLC25A30, ZNF471, NPDC1, GRIK5, SPA17, SLC6A5,
PRDM10, SYNM, GSTM2, TRDMT1, ONECUT1, MSI1, KLF17P1, MYO15A, SPAG8, NBR2, GPX5, FCAR, HIC2, ARHGAP12, IGFBP7, CSNK1D, PLAAT2, PGR, ERC2-IT1, OR7C1, WSCD2, FOLR3, RIT2, CHML, RAB11B,
ZNF287, MTMR3, RPS2P45, CEBPE, CRYBB1, GPR32, FLJ11292, CDADC1, HRH4, VHL, NUP133, DKFZP547G183, H1-5, GFRA1, GK2, NPEPL1, ADAM5, FRMPD4, CACNA1E, CLOCK, ZNF362, ZNF493, MAP1A, MYH1, FAM224A,
PLA2G2E, NSUN7, GH2, ETV3, QTGAL, ADORA2B, NR5A1, SLC6A9, H4C2, REN, TGFB2, RAB33A, DNAH3, HCG4B, PRMT8, RPE, SREK1IP1, NDUFA6, SLC19A4P, ERVMER34-1, CNGB3, HDC, POMC, PPY2P, WNT2B,
SCN2B, SPICE1, SQSTM1, HP, SERPINB8, EML2, YIPF4, GLP1R, C1orf54, PEX5L, ZNF221, BTC, CHAT, ADAM18, MAP1S, GJB5, DUX4L8, CD248, BZW2, RNASE1, HOXA11, LOC100287483, KIR3DX1, TAF7, HYAL4,
TRAF3IP2, HYDIN, RHOBTB2, DAAM1, FOXK2, FLJ20712, CNKSR2, CRELD1, ZNF155, DYNC2I1, SIRT5, ETV2, IBA57, ZNF500, EGFL7, TNP2, GRIA3, RNF170, GRM7, ASB4, EDN2, ATP1A2, GPR85, SH3TC2, OBI1,
ZBED4, GOLGA6A, HTR7, BAIAP2L2, HOXA6, TIAM2, HEXA-AS1, COLQ, DMPK, GNAO1, IRF2BP1, TRIM48, NR2E1, PRY, C3orf36, ZXDB, RBM12B-AS1, ZFHX2, C5AR2, OR3A1, SLC2A4, RFX3, ANXA10, ARHGEF15, ROCK2,
DRD1, SOX1, OSBPL2, MAG, GPR162, H3C6, KCNG2, FAM117A, TXNIP, UNC13A, SLC52A1, TIMM22, OCLM, IDUA, MAD1L1, ST3GAL1, NCKAP1, KXD1, CAT, OR2H2, LARP7, AKAP3, ADCY9, TONSL, KRT12,
DRD4, RS1, PCDH11X, SIGLEC8, SPAG11A, TBX6, BBS7, S1PR5, ANKRD34C, POU4F3, SZT2, FZD8, TTLL1, LCOR, HTR7P1, WRNIP1, USB1, SSUH2, TBX1, CRX, RPS6KA6, BORCS8, ST7L, NPY4R, SMCP

Down-regulated or lower (300):
LOC441601, GPATCH8, G6PD, AGO1, GNAS, SEC24C, RPS10, TIMCC, GINS3, TROAP, CYP3A43, SART3, ENG, PRR3, SLC31A1, SPAG5, CDHR2, CDCA8, NUP42, HYI, FBXL2, EPN2, RPS15, RAD51B, DUS1L,
BRD7, CLSTN1, COPG1, CCZ1B, SCFD1, EXO1, CHAF1B, CACNG1, PLCG1, STRA6, SGTA, LRRC19, CAPN2, ARMC8, HOXB6, GHR, DCAF15, TMEM109, TINF2, AMBRA1, COX8A, SMYD5, CIZ1, SAMM50, RRM1,
FAM149A, CENPS, TWF1, PSMC1, CHMP5, INTS14, SPHK1, RPL28, EXD2, CYP20A1, PACS2, CDCP1, TRAPPC10, ALDOC, CHCHD3, PLAUR, CELSR3, RFC5, DMAC2, MATN1, GAMT, CTSL, VPS33A, ZFPL1, NDUFA2,
CASP6, THAP10, CIAPIN1, HCFC1, DOCK2, TGFBRAP1, ARF6, ANTXR1, CLIP1, IL16, PKP3, ZDHHC6, CCDC22, CPS1-IT1, RBM4B, APTX, HTT, OAS3, ACSF2, GNG4, RPS8, PFKM, OSM, FLOT2, PBLD,
WDR45B, KIFC1, BLMH, MPHOSPH10, NRSN2, CDC25C, NCKAP1L, METTL2B, BIRC5, GPATCH2, NT5DC2, NAP1L4, KCNAB3, SPSB3, F12, CADM4, OR12D2, TRAK2, CCSER2, FAM162A, NME6, STAT2, EXOSC2, BBLN, NBR1,
NFX1, CDSN, CUZD1, NDUFAF7, ZNF768, MTG1, EVC, SLC17A2, CCL13, CSRP1, DNASE1L1, ATG16L1, CD37, SAP30L, SMG6, TYMS, TPI1, PNO1, ATG13, ZNF428, BET1, LTN1, ATF7IP, COX16, RXRG,
DCAF11, CAPZB, LMO1, ELK4, SLC11A2, GDF15, RPL24, CYTH1, HK1, SLC6A16, CD160, URI1, CBR1, LEPROTL1, SPN, ZNF142, EBP, DVL3, NUP107, PSMB10, WDR74, LUC7L, ZNF672, TEFM, PIMREG,
SLC25A16, NPTXR, ANAPC2, RPL7A, IFNA7, ASTE1, LEF1, PGAM1, SH3BP1, MECR, RERE, ALKBH1, GPR18, CYREN, SUPT20H, INTS7, POLDIP3, POGLUT1, SNRPC, GPN3, CWF19L1, FAM168B, RABIF, GAPDH, NOL9,
NUDT13, MACF1, SLC35E3, SAFB2, LETMD1, TELO2, LILRB3, AFG2B, KARS1, R3HDM1, HMGA1, ZMYM3, RPS27A, ZBTB14, RPS6KB2, SLC35D2, PSMB6, NUDT1, HDAC1, STYXL1, CFAP70, S100A13, MOSPD3, CD180, DNAJC9,
KDM4D, BCL11B, SLC68A1, LOC254896, C1S, TOP3A, CBFB, SUZ12, GSTCD, UNC13B, EAF2, MMACHC, MMS19, NIPSNAP1, MTHFD1, FZR1, TCL1A, GRAMD4, POLE, MARCKSL1, CCDC93, KLHL27, CIC, CNNM3, PARP4,
BTK, PSMC3IP, ARMC6, ASF1B, KIF2A, TRAIP, FEN1, FAM66D, KLHL28, MAP2K6, OSBPL10, DPF2, TRMT61A, API5, SNX15, TEX261, C1orf50, NOC2L, BBS1, MEX3D, TTPA, ABI2, COL7A1, PSMB7, PEX10,
B3GNT1, FANCC, ACOX3, SETD4, HIVEP3, SCNN1G, C1orf35, HMCES, TMEM185B, LOC730227, KPNA2, C1orf159, MGMT, STOML2, ITGAE, INAVA, CSNK1G1, ARMC9, COMMD9, TBC1D13, MICU1, MARS1, DNAJC16, TOR1A, MDH2

Gene list: PAK2 knockdown 96h A549
